Gene set: TRPM6
Species: Homo sapiens
Database: Harmonizome dataset LINCS L1000 CMAP CRISPR Knockout Consensus Signatures
Description: transient receptor potential cation channel, subfamily M, member 6. This gene is predominantly expressed in the kidney and colon, and encodes a protein containing an ion channel domain and a protein kinase domain. It is crucial for magnesium homeostasis, and plays an essential role in epithelial magnesium transport and in the active magnesium absorption in the gut and kidney. Mutations in this gene are associated with hypomagnesemia with secondary hypocalcemia. Alternatively spliced transcript variants encoding different isoforms have been noted for this gene. [provided by RefSeq, Apr 2010] (NCBI Entrez Gene Database, 140803)
Link: https://ncbi.nlm.nih.gov/gene/140803
Set type: gene perturbation
Association: gene-gene associations by differential expression of gene A following perturbation of gene B
Measurement: gene expression by L1000 assay

Increased expression (250):
PCNA CCN2 CRIP1 SNRPB NVL GPRC5A SCGB2A1 CD9 ECM1 IGFBP6 LTF GSTP1 OXA1L NOP56 TFF1 GMDS PLAAT3 TPM2 ALDH1A1 COMP ERAP2 CDC20 SLC1A1 EEF1D CDS2
PPP1R15A TSPAN8 YTHDF1 IDH3B EGR1 GPX1 COG7 PSMB8 RRAD ARHGEF10 AXL PANK2 FOSL1 NEDD9 PSMB9 FERMT1 TMEM230 GJA1 ADM ATF4 MALL KHDRBS3 DNTT SLC16A4 NOP53
VPREB1 ODC1 DMTF1 INHBA MAP4K4 SNRPB2 SCGB1D2 BAMBI LYRM4 ADIRF NUDT9 TEX10 CLEC11A EPCAM QRSL1 GALNT14 SMAD3 SCNN1A MAL ATP9A EZR ELF3 PYGB POPDC3 SUGCT
PLIN3 SCGB2A2 DPYSL2 EFNA1 CEACAM5 NSFL1C PIP5K1B SERPINB1 PSMB7 MNAT1 SOX9 GDI2 AKAP12 CHAC1 SERPINB6 ISG20 ZMAT3 ZW10 TRIM22 TSPAN1 CDH17 HLA-B COL9A3 MPHOSPH8 ID3
MRPL18 JCHAIN DERA RPS4Y1 DIPK1A PRG2 SLC18A1 AGR2 SLC2A3 TMPRSS2 L1TD1 RSL1D1 TKTL1 RPP38 SRPX MUC5B CDC123 RAB3B AFF1 RCAN1 JAM3 EDF1 RPL14 HMGA1 CRELD2
CEACAM6 SLC44A4 CMAHP PIN4 ADAMTS1 DDX42 IFITM1 ASRGL1 HSPA6 DNAJB1 CD79B RPS6KA1 LSM7 OGA ACD BMP2 CHEK1 SNHG32 SNHG14 SH3TC1 SNRPD3 MZB1 TMEM243 ITPA MEF2A
SFTPD FXR1 FBL TM4SF1 CTBP2 CXADR GPI NXT1 LTBP2 DUSP1 BDH2 UNC13B H1-10 OVOL2 SIVA1 SIK1 CNIH4 GPX4 CRK GFER RALY TAF10 RPP40 EDN1 RRBP1
MVP MSLN TMEM131L BPHL MKKS MYB SRSF5 PLCB4 NANOG SULT1C2 C1GALT1 ZBED2 CRYAB AUTS2 CIAO2B ITGA6 SERPINB2 RPS5 PARN CSNK2A1 FGFR1 UFSP2 UBE2G2 PHLDA1 AKR1B1
XRCC6 JUP SLIRP NKX2-1 SF3A2 EAF2 PHB1 CAVIN1 IMPDH2 UBE2L6 NASP NRG1 HOXB7 MYL6B CEACAM1 SMAGP CHMP1B PCK1 FZD7 MT1G MEP1A CITED2 RTCB CCT7 RPS9
AGPS DDRGK1 THBS2 EIF3F IGBP1 VIL1 H1-2 MICA RPS14P3 GALNT6 GATA6 SAV1 ANXA3 HPRT1 DSTN PIN1 EIF3L NANS OLFML3 SMOX HNRNPD SEMA3B CCNB1IP1 LAS1L ELANE

Decreased expression (250):
GATM, NIBAN1, GNAS, NCAM1, CHI3L1, PCP4, ALOX5, RTN2, NAMPT, TMT1A, DPYD, S100A2, NBPF10, NUSAP1, DLK1, PEG10, SLC38A1, WT1, SPON2, DHRS2, PLTP, HNMT, GUCY1A1, CPE, FGFR3,
PEA15, SLC1A3, TNC, PEG3, PLXNC1, RNASE1, S100A8, ELOVL2, ALB, TES, ANPEP, TYROBP, CLU, AIF1, TACSTD2, TDO2, TMEM176A, OBSL1, MEIS2, CLEC7A, TMEM45A, SEMA3C, TMEM176B, SUB1, HPGD,
TSPYL5, KRT23, CYP1B1, TMED5, UCP2, HOPX, TBC1D9, CD302, TARP, PRKCB, CXCL8, TFPI, GPR37, F13A1, PRKAR2B, IFNGR1, SNX10, HSPB8, TMEM158, CSRP3, TSPAN5, APLP2, PLAGL1, NOTCH2, ARID4A,
SNAI2, SERPINA3, SLC25A13, CEP15, TRPS1, C1R, CD84, AQP3, MYBL1, SORL1, MCOLN1, TMEM106B, SELL, RHOBTB3, CAMKK2, LYPD3, CDKN2C, PANK3, COMT, ITGB2, COL4A5, KRT1, SELENOP, C4BPB, CHN1,
CX3CR1, MMP7, GREB1, FGR, FAM3C, GGH, NCKAP1, BEX3, NDFIP1, S100A9, MGAT2, NUPR1, WSB2, RBL2, MT3, NDRG2, LCP1, AGT, KYNU, HLA-DQA1, ELOVL5, EIF5A, DCLK1, OLFM1, TMEM165,
DCP2, SKP2, EIF4G1, MPZL2, PPL, FGL2, KIF1A, ABHD3, ROBO1, ARHGEF9, PRDX2, HSD17B2, PDZK1IP1, ACP2, KCND3, TBC1D9B, HMGCS1, CRABP2, C1orf174, CCR1, CSF2RB, ACYP2, FXYD6, WWC3, MANSC1,
CD300A, ATP2A2, ITGAM, IGFBP1, SLC7A1, CBX6, NELL2, PCDH17, S100A7, C1orf115, LAMP2, ARHGEF40, MAFB, KAT2B, CCL18, KLHDC10, SDC2, ABLIM1, TRIO, SLC35E2B, G6PD, TBL1X, CAMSAP2, GPR87, ARB2A,
FRY, LGALS1, PID1, CD163, CKAP2, CYP51A1, DMXL2, ZFPM2, GUCY1B1, DGKZ, GOLGA8A, CHFR, ABAT, SLC7A7, TGOLN2, PPBP, ANK2, DPY19L4, SDC3, CD36, SNX7, SARAF, LYN, MAPK6, TGFBI,
PLEK, STMN2, MYBPC1, RAB2A, XIC, FZD6, TMEM267, NIT1, IL2RB, MAN2A1, PDPK1, SPTSSA, APPBP2, RTN1, SERPINA7, IKBKE, NUCKS1, PTN, SHOX2, RASGRP1, NTRK2, GBA1LP, CCL2, NIPSNAP2, RO60,
C3, AHNAK, KIAA0513, PURA, OPN3, NPTN, SUSD4, QKI, ZDHHC17, SLC37A4, PIK3R1, ALDH3B2, TMOD1, LY6D, LEPROT, BIN2, MMP2, PRKACB, TPBG, IL7R, ERGIC2, PTGER4, SCG5, AMH, GOLGA8H
